Organism: Homo sapiens
Source: Enrichr library LINCS L1000 Chem Pert
Set type: genes differentially expressed after treatment with a drug or compound
Resource: https://clue.io/

Up-regulated or higher (80):
- CTNNA1 (catenin alpha 1)
- TMT1A (thiol methyltransferase 1A)
- PNP (purine nucleoside phosphorylase)
- AASS (aminoadipate-semialdehyde synthase)
- GAPDH (glyceraldehyde-3-phosphate dehydrogenase)
- CPD (carboxypeptidase D)
- KNL1 (kinetochore scaffold 1)
- ADH5 (alcohol dehydrogenase 5 (class III), chi polypeptide)
- FOXC2 (forkhead box C2)
- ARF6 (ARF GTPase 6)
- LOX (lysyl oxidase)
- CEP76 (centrosomal protein 76)
- NCR3 (natural cytotoxicity triggering receptor 3)
- CCDC144A (coiled-coil domain containing 144A)
- SH3BP5 (SH3 domain binding protein 5)
- KDM4C (lysine demethylase 4C)
- PPP2R5B (protein phosphatase 2 regulatory subunit B'beta)
- AKR1A1 (aldo-keto reductase family 1 member A1)
- ALG12 (ALG12 alpha-1,6-mannosyltransferase)
- MEIS3P1 (Meis homeobox 3 pseudogene 1)
- MAP2K2 (mitogen-activated protein kinase kinase 2)
- DTL (denticleless E3 ubiquitin protein ligase adapter)
- ATRAID (all-trans retinoic acid induced differentiation factor)
- ADA (adenosine deaminase)
- ULK2 (unc-51 like autophagy activating kinase 2)
- PRR16 (proline rich 16)
- TAF1A (TATA-box binding protein associated factor, RNA polymerase I subunit A)
- ARHGEF10 (Rho guanine nucleotide exchange factor 10)
- TM9SF2 (transmembrane 9 superfamily member 2)
- NBR1 (NBR1 autophagy cargo receptor)
- RAB14 (RAB14, member RAS oncogene family)
- PTK2B (protein tyrosine kinase 2 beta)
- HTR5A (5-hydroxytryptamine receptor 5A)
- CAPN1 (calpain 1)
- ATXN2L (ataxin 2 like)
- ZSCAN18 (zinc finger and SCAN domain containing 18)
- PPP1R12B (protein phosphatase 1 regulatory subunit 12B)
- CDC20 (cell division cycle 20)
- ENSA (endosulfine alpha)
- AIMP2 (aminoacyl tRNA synthetase complex interacting multifunctional protein 2)
- MTMR7 (myotubularin related protein 7)
- MT1G (metallothionein 1G)
- CAPRIN1 (cell cycle associated protein 1)
- JPT2 (Jupiter microtubule associated homolog 2)
- CFH (complement factor H)
- AKIRIN2-AS1
- PIGF (phosphatidylinositol glycan anchor biosynthesis class F)
- DPM2 (dolichyl-phosphate mannosyltransferase subunit 2, regulatory)
- TSKU (tsukushi, small leucine rich proteoglycan)
- BHLHE40 (basic helix-loop-helix family member e40)
- KLF3-AS1 (KLF3 antisense RNA 1)
- PLCE1 (phospholipase C epsilon 1)
- L1CAM (L1 cell adhesion molecule)
- SPDL1 (spindle apparatus coiled-coil protein 1)
- FOXN3 (forkhead box N3)
- CEBPZ (CCAAT enhancer binding protein zeta)
- FAM50A (family with sequence similarity 50 member A)
- IMPG1 (interphotoreceptor matrix proteoglycan 1)
- PLS1 (plastin 1)
- LINC00574 (long independently transcribed non-coding RNA 574)
- CCND2 (cyclin D2)
- MIA2 (MIA SH3 domain ER export factor 2)
- RASGRP2 (RAS guanyl releasing protein 2)
- DDX31 (DEAD-box helicase 31)
- GTPBP8 (GTP binding protein 8)
- CEP68 (centrosomal protein 68)
- PTPN12 (protein tyrosine phosphatase non-receptor type 12)
- NPR2 (natriuretic peptide receptor 2)
- HLA-F-AS1 (HLA-F antisense RNA 1)
- ADAR (adenosine deaminase RNA specific)
- GFAP (glial fibrillary acidic protein)
- ADCYAP1 (adenylate cyclase activating polypeptide 1)
- CLU (clusterin)
- TCP11L1 (t-complex 11 like 1)
- EIF4E (eukaryotic translation initiation factor 4E)
- PRPF18 (pre-mRNA processing factor 18)
- ABCF2 (ATP binding cassette subfamily F member 2)
- ABCA6 (ATP binding cassette subfamily A member 6)
- ABCA5 (ATP binding cassette subfamily A member 5)
- NEU2 (neuraminidase 2)

Down-regulated or lower (79):
- ADAM5 (ADAM metallopeptidase domain 5 (pseudogene))
- AGK (acylglycerol kinase)
- ALDOC (aldolase, fructose-bisphosphate C)
- ANXA3 (annexin A3)
- APOL5 (apolipoprotein L5)
- ARHGAP35 (Rho GTPase activating protein 35)
- ARL1 (ARF like GTPase 1)
- ASMT (acetylserotonin O-methyltransferase)
- ATP2A3 (ATPase sarcoplasmic/endoplasmic reticulum Ca2+ transporting 3)
- ATP2C1 (ATPase secretory pathway Ca2+ transporting 1)
- ATP6V0A2 (ATPase H+ transporting V0 subunit a2)
- ATP9A (ATPase phospholipid transporting 9A)
- B3GALT1 (beta-1,3-galactosyltransferase 1)
- BAZ2A (bromodomain adjacent to zinc finger domain 2A)
- CAB39 (calcium binding protein 39)
- CALCRL (calcitonin receptor like receptor)
- CALR (calreticulin)
- CAPNS1 (calpain small subunit 1)
- CAPRIN1 (cell cycle associated protein 1)
- CAPRIN2 (caprin family member 2)
- CASP10 (caspase 10)
- CASP3 (caspase 3)
- CD3G (CD3 gamma subunit of T-cell receptor complex)
- CD6 (CD6 molecule)
- CDK16 (cyclin dependent kinase 16)
- CDKN1A (cyclin dependent kinase inhibitor 1A)
- CES3 (carboxylesterase 3)
- CHD3 (chromodomain helicase DNA binding protein 3)
- CHI3L1 (chitinase 3 like 1)
- CHKA (choline kinase alpha)
- CLDN11 (claudin 11)
- CNOT4 (CCR4-NOT transcription complex subunit 4)
- CNTLN (centlein)
- COASY (Coenzyme A synthase)
- COPB2 (coat protein complex I subunit beta 2)
- DDX19A (DEAD-box helicase 19A)
- DDX27 (DEAD-box helicase 27)
- DECR1 (2,4-dienoyl-CoA reductase 1)
- DSP (desmoplakin)
- EIF4EBP1 (eukaryotic translation initiation factor 4E binding protein 1)
- ELK4 (ETS transcription factor ELK4)
- FAM184A (family with sequence similarity 184 member A)
- FBRS (fibrosin)
- FMO2 (flavin containing dimethylaniline monoxygenase 2)
- FOLH1 (folate hydrolase 1)
- FXYD3 (FXYD domain containing ion transport regulator 3)
- GABBR2 (gamma-aminobutyric acid type B receptor subunit 2)
- GATA4 (GATA binding protein 4)
- GNPAT (glyceronephosphate O-acyltransferase)
- GRN (granulin precursor)
- GTF3C2 (general transcription factor IIIC subunit 2)
- HAND2 (heart and neural crest derivatives expressed 2)
- HARS1 (histidyl-tRNA synthetase 1)
- HSPA1A (heat shock protein family A (Hsp70) member 1A)
- INPP1 (inositol polyphosphate-1-phosphatase)
- KHDC4 (KH domain containing 4, pre-mRNA splicing factor)
- LAGE3 (L antigen family member 3)
- LSR (lipolysis stimulated lipoprotein receptor)
- MNAT1 (MNAT1 component of CDK activating kinase)
- MYL9 (myosin light chain 9)
- PSME2 (proteasome activator subunit 2)
- RAB27A (RAB27A, member RAS oncogene family)
- RAB31 (RAB31, member RAS oncogene family)
- RAI14 (retinoic acid induced 14)
- RALA (RAS like proto-oncogene A)
- RBM15B (RNA binding motif protein 15B)
- RETREG2 (reticulophagy regulator family member 2)
- RPS6 (ribosomal protein S6)
- SKIC8 (SKI8 subunit of superkiller complex)
- SMARCA4 (SWI/SNF related BAF chromatin remodeling complex subunit ATPase 4)
- STAT5B (signal transducer and activator of transcription 5B)
- SYPL1 (synaptophysin like 1)
- TM9SF3 (transmembrane 9 superfamily member 3)
- TNIP1 (TNFAIP3 interacting protein 1)
- TPD52L2 (TPD52 like 2)
- UBE2L6 (ubiquitin conjugating enzyme E2 L6)
- WIPF2 (WAS/WASL interacting protein family member 2)
- ZNF451 (zinc finger protein 451)
- ZNHIT2 (zinc finger HIT-type containing 2)

Gene set: CPC019 MCF7 24H-BRD-K00007652-10.0
